CPC013 NPC 24H-s1085-10.0
Homo sapiens, Enrichr library LINCS L1000 Chem Pert

Set type: genes differentially expressed after treatment with a drug or compound
Resource: https://clue.io/

Up-regulated or higher (129):
- GALR2 (galanin receptor 2)
- FAM50B (family with sequence similarity 50 member B)
- HTR5A (5-hydroxytryptamine receptor 5A)
- SOX11 (SRY-box transcription factor 11)
- ADAM17 (ADAM metallopeptidase domain 17)
- ARL4C (ARF like GTPase 4C)
- CELA2B (chymotrypsin like elastase 2B)
- HPRT1 (hypoxanthine phosphoribosyltransferase 1)
- ARHGAP33 (Rho GTPase activating protein 33)
- CARMIL1 (capping protein regulator and myosin 1 linker 1)
- PIK3R3 (phosphoinositide-3-kinase regulatory subunit 3)
- APOOL (apolipoprotein O like)
- CDYL (chromodomain Y like)
- DPM2 (dolichyl-phosphate mannosyltransferase subunit 2, regulatory)
- BTF3P11 (basic transcription factor 3 pseudogene 11)
- ZNF813 (zinc finger protein 813)
- PIN1 (peptidylprolyl cis/trans isomerase, NIMA-interacting 1)
- DAG1 (dystroglycan 1)
- NOL3 (nucleolar protein 3)
- MCM3 (minichromosome maintenance complex component 3)
- NPY (neuropeptide Y)
- WSB2 (WD repeat and SOCS box containing 2)
- RIPOR1 (RHO family interacting cell polarization regulator 1)
- DKC1 (dyskerin pseudouridine synthase 1)
- ATG9A (autophagy related 9A)
- NPEPL1 (aminopeptidase like 1)
- DRD1 (dopamine receptor D1)
- SLC14A2 (solute carrier family 14 member 2)
- MELK (maternal embryonic leucine zipper kinase)
- TMEM259 (transmembrane protein 259)
- DEPDC1 (DEP domain containing 1)
- COPZ1 (coat protein complex I subunit zeta 1)
- ACAT2 (acetyl-CoA acetyltransferase 2)
- WNT7A (Wnt family member 7A)
- RASGRF1 (Ras protein specific guanine nucleotide releasing factor 1)
- GK (glycerol kinase)
- ZNF362 (zinc finger protein 362)
- BASP1 (brain abundant membrane attached signal protein 1)
- CLDN15 (claudin 15)
- EDA2R (ectodysplasin A2 receptor)
- BUB1 (BUB1 mitotic checkpoint serine/threonine kinase)
- ZNF586 (zinc finger protein 586)
- SLC5A6 (solute carrier family 5 member 6)
- WHRN (whirlin)
- GOLGA1 (golgin A1)
- CCDC25 (coiled-coil domain containing 25)
- PKLR (pyruvate kinase L/R)
- COPS7B (COP9 signalosome subunit 7B)
- EPHA3 (EPH receptor A3)
- RGS5 (regulator of G protein signaling 5)
- ACOX1 (acyl-CoA oxidase 1)
- INPP1 (inositol polyphosphate-1-phosphatase)
- AFF1 (ALF transcription elongation factor 1)
- ABRAXAS2 (abraxas 2, BRISC complex subunit)
- EPOR (erythropoietin receptor)
- NUDT21 (nudix hydrolase 21)
- CCDC144A (coiled-coil domain containing 144A)
- AZGP1 (alpha-2-glycoprotein 1, zinc-binding)
- CCHCR1 (coiled-coil alpha-helical rod protein 1)
- DSC2 (desmocollin 2)
- C1QB (complement C1q B chain)
- REEP4 (receptor accessory protein 4)
- CREBL2 (cAMP responsive element binding protein like 2)
- CTSD (cathepsin D)
- CALM1 (calmodulin 1)
- ANXA7 (annexin A7)
- GAP43 (growth associated protein 43)
- DLEC1 (DLEC1 cilia and flagella associated protein)
- KLK10 (kallikrein related peptidase 10)
- SLC25A14 (solute carrier family 25 member 14)
- ABCD3 (ATP binding cassette subfamily D member 3)
- ATP6V0E1 (ATPase H+ transporting V0 subunit e1)
- PCCB (propionyl-CoA carboxylase subunit beta)
- CPNE3 (copine 3)
- GTSE1 (G2 and S-phase expressed 1)
- BHMT2 (betaine--homocysteine S-methyltransferase 2)
- IGHM (immunoglobulin heavy constant mu)
- AGPAT1 (1-acylglycerol-3-phosphate O-acyltransferase 1)
- MYDGF (myeloid derived growth factor)
- ABHD2 (abhydrolase domain containing 2, acylglycerol lipase)
- CLEC16A (C-type lectin domain containing 16A)
- ERC2-IT1 (ERC2 intronic transcript 1)
- HSPH1 (heat shock protein family H (Hsp110) member 1)
- C9ORF38
- LAP3 (leucine aminopeptidase 3)
- DMWD (DM1 locus, WD repeat containing)
- DLGAP4 (DLG associated protein 4)
- SMYD3 (SET and MYND domain containing 3)
- ARFGAP1 (ARF GTPase activating protein 1)
- RPA1 (replication protein A1)
- CYP51A1 (cytochrome P450 family 51 subfamily A member 1)
- CFH (complement factor H)
- HADHA (hydroxyacyl-CoA dehydrogenase trifunctional multienzyme complex subunit alpha)
- CBLL1 (Cbl proto-oncogene like 1)
- DNMT3L (DNA methyltransferase 3 like)
- CPED1 (cadherin like and PC-esterase domain containing 1)
- CREG1 (cellular repressor of E1A stimulated genes 1)
- TCP10L3 (t-complex 10 like 3 (pseudogene))
- PRX (periaxin)
- C1QA (complement C1q A chain)
- CMPK1 (cytidine/uridine monophosphate kinase 1)
- RAB15 (RAB15, member RAS oncogene family)
- MINDY1 (MINDY lysine 48 deubiquitinase 1)
- BAP1 (BRCA1 associated deubiquitinase 1)
- CHRNG (cholinergic receptor nicotinic gamma subunit)
- ZNF816 (zinc finger protein 816)
- HMOX2 (heme oxygenase 2)
- FRS2 (fibroblast growth factor receptor substrate 2)
- CREB3L1 (cAMP responsive element binding protein 3 like 1)
- CACNB2 (calcium voltage-gated channel auxiliary subunit beta 2)
- ADM (adrenomedullin)
- KCNJ1 (potassium inwardly rectifying channel subfamily J member 1)
- AFG3L2 (AFG3 like matrix AAA peptidase subunit 2)
- CHIT1 (chitinase 1)
- NPAS2 (neuronal PAS domain protein 2)
- DDX27 (DEAD-box helicase 27)
- C2CD3 (C2 domain containing 3 centriole elongation regulator)
- WASHC3 (WASH complex subunit 3)
- AKR1C2 (aldo-keto reductase family 1 member C2)
- FMO2 (flavin containing dimethylaniline monoxygenase 2)
- FRMPD1 (FERM and PDZ domain containing 1)
- AP1M2 (adaptor related protein complex 1 subunit mu 2)
- APBA1 (amyloid beta precursor protein binding family A member 1)
- RAB11B (RAB11B, member RAS oncogene family)
- ACAA2 (acetyl-CoA acyltransferase 2)
- HNRNPH2 (heterogeneous nuclear ribonucleoprotein H2)
- RAD54L2 (RAD54 like 2)
- RREB1 (ras responsive element binding protein 1)
- GP9 (glycoprotein IX platelet)

Down-regulated or lower (192):
C6orf47, TAF6, CACYBP, FRMPD4, PTPN22, COCH, CASP6, LY75, ID4, PPIB, CRHR2, APPBP2, ZCCHC24, DUSP4, ADGRB1, BAHD1, MSH6, CNPY2, RITA1, CRISP3, IFNA14, NRIP3, HNRNPA3, HBB, GABRP,
CNOT6, ARHGAP32, CLCNKB, GABRR2, EIF5A, GPRASP3, AGER, PIGB, PUF60, CD52, ARHGAP33, IGLV6-57, HAX1, TG, COL11A1, PPFIBP2, ASCL1, CAND1, DMC1, PPP1R13B, H2BC12, ALDH1A3, IL12A, HLA-DQB1, B3GALT1,
COX7A2, CRY2, PPIA, ADARB1, FGA, ECPAS, GAPDH, FAM13A, AKT1, IFT81, BCL7A, ATRX, ISG20L2, IL22RA1, GFPT1, ANGPT2, AICDA, DMAC2L, NUDT21, CAMK2G, YRDC, MEST, FERMT2, AMPD1, CRK,
CRIPT, CRB1, EIF3G, P2RY13, CACNA1I, EED, COL10A1, DDAH1, NFATC4, BEX4, EMX1, GBE1, IQCH, BET1, FAM222B, HADH, CBFA2T2, ADGRE5, FASTKD1, ADCY2, NPAS2, ATP2A3, CD320, DLGAP4, APRT,
ZBTB24, CSGALNACT2, STAMBP, IFRD1, GLOD4, ST8SIA3, CALY, ACSL5, PTPN13, MPP3, IGF2R, AASDHPPT, CAND2, ANAPC5, DAB1, TMED5, CLEC7A, TGFB1, BAZ2A, ZMIZ1, EIF1AX, NTRK2, MFNG, CR2, COPE,
ARHGEF7, CHMP2B, BPHL, RUVBL1, C1orf56, CREB1, KIF1C, HSD17B11, ATP8B2, MVB12B, SNCA, GYG2, AJAP1, CLCA1, FKBP1A, AKTIP, ATP4B, CDK16, NCK2, DDX43, CFLAR, SRC, KNL1, INHBE, KIAA0319L,
BCLAF1, RPL39L, POP4, TSSK2, PPID, ILK, CLINT1, CDKN2D, MOG, IER3IP1, YME1L1, NRG1, ZFAND5, ETAA1, ABCE1, ID3, NAV2, CYP1A1, ADCK2, ANK2, QKI, ETHE1, TCF12, FOXM1, FBLN1,
COX7B, COL16A1, FOXD2, EAF2, CHRNA4, NR4A3, LINC00574, CCDC81, ASB9, ESYT1, DIAPH1, BLCAP, GNG5, SHB, BHLHE40, ACTR5, GPR161
